Organism: Homo sapiens
Source: ChEA3 benchmark signatures
Content: genes that go up after a single transcription factor is knocked out, knocked down or overexpressed (GEO study)

Genes (338):
ABAT, ACTB, ACTBP9, ACTL6A, AKT1, AKT1S1, ALDH2, AMELY, AMFR, ANLN, ANP32A, ANP32E, AP1M1, AP1M2, AP1S1, APOA4, ARHGDIA, ARHGEF26, ASB16, ASCL3, ATAD3B, ATP6V0C, ATP6V0D1, ATP6V1B2, B3GALT4,
BAP1, BCAR4, BIK, BIN2, BRCA2, BTBD2, CA11, CALR, CAMKV, CAPNS1, CARNS1, CASP7, CBX4, CCAR1, CCDC81, CCNB3, CCPG1, CDC37, CDKN1B, CENPB, CENPK, CER1, CFAP47, CFL1, CHIA,
CHMP5, CHP2, CHRNA2, CHST2, CHUK, CLDN2, CLEC2L, CLEC4F, CLPTM1, CLSTN1, CORO2A, CRY1, CSK, CSPG4P5, CTSLP8, DBN1, DBNDD1, DDIT4, DEFB123, DISP2, DNAJB4, DSPP, DUSP9, EDEM3, EEF1A2,
EEF2, EID1, EIF5A, ELOC, ENO1, EPHX3, FANCG, FBP2, FBXO6, FIRRE, FLNA, FMO4, FNDC7, FOXO6, FRMPD2B, FTL, GAA, GANAB, GET3, GFPT2, GLCE, GLIS1, GMCL2, GNB2, GNRH2,
GOLGA6L5P, GOLPH3, GPR15, GRINA, GRK7, GSTM4, HAS1, HELZ2, HES4, HGS, HMG20B, HS6ST2, HSD17B3, HSP90AB1, HSPA1B, HVCN1, HYAL4, IFI6, IFNA17, IGHV4-31, IL13, IL26, IREB2, ISOC1, JAG2,
KIF12, KIF23, KLHDC3, KRT33B, KRT5, KRT9, KRTAP11-1, KRTAP13-1, LGALS3BP, LINC00523, LINC00705, LINC01365, LINC01521, LRIF1, LRRC36, LUM, LZTS1-AS1, MAD1L1, MAD2L1, MAD2L2, MAGEA4, MAP4K3, MAPK1IP1L, MAS1L, MATCAP2,
MCC, MICU3, MKNK2, MLF2, MLPH, MORF4, MPDU1, MPV17L, MT-CO3, MT4, MTA1, MTFR1L, MTMR4, MTPN, MYD88, MYOC, NBPF11, NCKAP1, NDUFA5, NEU1, NEUROD4, NFE2L2, NFIA-AS1, NGFR, NHERF4,
NHSL3, NINL, NIPSNAP2, NIPSNAP3A, NKPD1, NKX6-1, NORAD, NRBP1, NSMF, NTSR2, NUCB1, NXT2, OAZ1, OGDHL, OLFM2, OR4D2, OR51A1P, OR7A17, OVGP1, P2RX4, P4HB, PADI3, PCDHA5, PDCL3P4, PF4V1,
PLA2G4D, PLAC1, PLD3, PM20D2, PNPLA5, PNPLA6, POLR2E, PPIL4, PPP4R3A, PRMT6, PROCR, PROSER3, PROZ, PRPF39, PRR7, PRSS12, PSAP, PSAT1, PSENEN, PSMC3, PSPH, PTH2, R3HDM4, RAC3, RAPGEF1,
RASA4, RASL11A, RBKS, RBM3, RDH16, REL, RIGI, RNF11, RNF166, RNF208, RNF39, RPL7AP9, RPL8, RPS10, RPS4XP6, RRM2B, RWDD3, S100A13, S100A5, SAA4, SCOC, SDF4, SDHAF3, SEC23A, SELENOW,
SELL, SERINC1, SETP4, SFN, SGPP1, SH3BGRL3, SHCBP1, SIGLEC17P, SLC22A12, SLC25A1, SLC25A39, SLC6A18, SLN, SMIM5, SMN2, SMTNL2, SOAT2, SORCS2, SOX8, SPIN4, SPMIP8, SPTSSA, SSU72L3, STIP1, STRN3,
SUCLG2, SULF2, SUMO4, SYT2, TAC1, TACC2, TBC1D10C, TESK2, TEX14, TFF1, THEMIS2, THSD1P1, TLR5, TMA16, TMED2, TMED7, TMEM123, TMEM125, TMEM135, TMEM69, TOB1, TOPORS, TPD52L2, TPRG1L, TRIM16,
TRIM73, TRPC4AP, TRRAP, TSPAN10, TSPAN18, TTTY4C, TTYH1, TTYH3, TUBA8, TUBB2A, TUBB4A, TVP23B, UAP1L1, UBA2, UBALD2, UBE2M, UBE2S, UCA1, UGT2B28, ULK1, UMAD1, USP43, VASP, VCAN, YBX2,
YEATS4, YIF1B, YWHAE, ZC3HAV1L, ZFAT, ZIC3, ZNF217, ZNF468, ZNF512B, ZNF738, ZNF843, ZNF850, ZNG1F

Experiment: FOXL2 OE HUMAN GSE39890 CREEDSID GENE 2737 UP
